# AC-53-RC32_10uM

Organism: Homo sapiens
Source: Harmonizome dataset NIBR DRUG-seq U2OS MoA Box Gene Expression Profiles
Set type: drug perturbation
Association: gene-drug perturbation associations by differential expression of gene following drug perturbation
Measurement: gene expression by RNA-seq

Dose=10uM, N-[(2S)-1-[[(1S)-1-cyano-3-phenylpropyl]amino]-3-cyclohexyl-1-oxopropan-2-yl]morpholine-4-carboxamide (Novartis, 10002592)

Increased expression (8):
RPL31, M6PR, RPS15, MAPK10, PPDPF, RPS15A, RPS14, RPS27

Decreased expression (14):
ENO1, EIF3C, TK1, RAB34, ZNHIT3, ACO2, DDX56, MCAM, CARMIL2, POTEF, MYBBP1A, URB1, TAC4, GPRIN1

Link: https://pubchem.ncbi.nlm.nih.gov/compound/10002592
